Gene list: PD-0325901
Species: Homo sapiens
Database: Enrichr library LINCS L1000 Chem Pert Consensus Sigs
Set type: genes differentially expressed after treatment with a drug or compound
Resource: https://maayanlab.cloud/sigcom-lincs/#/Download

Up-regulated or higher (249):
ABCB6, ABHD4, ABLIM1, ACKR3, ACTA2, ACTC1, ACTG2, ADCY9, AHNAK, AHNAK2, AKR1C1, AKR1C2, AKR1C3, ALDH1A1, ALDH2, ALDH3A1, ANXA4, AOPEP, ARID5B, ARMCX3, ASS1, ATF3, ATP1B1, ATP1B3, ATP2B4,
BAMBI, BLNK, BLVRB, BST2, C1R, C1S, C3, CADM1, CAPN1, CASP7, CAT, CCN3, CDKN1C, CDR2L, CFB, CKB, CLIC3, CLU, CNN1, COBLL1, COL1A1, COL5A1, CRABP2, CRIP1, CRYAB,
CSRP2, CXCL14, CYP1A1, CYP4B1, DAAM1, DDIT4, DDX60, DES, DMD, DNAJB2, DSC3, DSTN, EFEMP1, EFNA1, EGFL6, ELN, ENAH, EPHX1, EPS8L2, ERBB2, FADS2, FADS3, FEZ1, FGFR3, FILIP1L,
FOLR1, FOSL2, FOXO1, FSTL1, FSTL3, FXYD3, GADD45B, GATM, GBP1, GJA1, GPC1, GSTM3, GSTP1, HBB, HCFC1R1, HERC6, HLA-B, HLA-F, HMGCS1, HMGN3, HMOX1, HSPB1, HSPB7, HSPB8, HSPG2,
ID2, ID3, IDH2, IFI27, IFI30, IFI35, IFI44L, IFI6, IFIT1, IGFBP3, IGFBP5, IGSF3, IL32, IMPA2, IRF7, IRF9, ISG15, ITGAV, JUP, KRT10, KRT13, KRT14, KRT15, KRT16, KRT17,
KRT5, KRT6A, KRT6B, KRT7, KRT8, LIMK2, LMOD1, LOX, LSS, LUM, LY6D, LYPD3, MAF, MATN2, MBNL2, MEIS2, MFAP5, MID1, MLLT11, MN1, MSRB2, MUC1, MVP, MX1, MXRA5,
MYL6, MYL9, MYLK, NAT1, NDRG1, NEDD9, NEFH, NEFM, NFKBIA, NHERF1, NNT, NREP, NSG1, NUPR1, NXN, OLFML2A, OPTN, OSBPL9, OSR2, PALLD, PCP4, PDGFD, PDLIM1, PDZK1, PDZK1IP1,
PGGHG, PHACTR2, PHYH, PIK3C2B, PIK3R3, PIR, PLPP1, PPIC, PPP1R3C, PSG5, PSMB8, PSMB9, PTGIS, QPRT, RAB9A, RARRES2, REEP1, RETREG1, RHOB, RHOD, RIT1, RTL8C, S100A10, S100A2, S100A4,
S100A8, SELENOP, SFN, SH3BGRL, SIAH2, SIDT2, SLC2A6, SLPI, SOX4, SPON2, SPRR1B, ST6GALNAC2, STAT1, STK38L, SULT1A1, SYBU, SYNC, SYNPO, TAGLN, TAGLN2, TAP1, TAX1BP3, TLE1, TMEM14A, TMEM45A,
TNFAIP2, TNFSF10, TNNC1, TNS1, TNS3, TP53I3, TPD52L1, TPM1, TPM2, TRIM16, TRIM22, TRIM29, TSC22D3, TSPYL4, TTC39A, TUFT1, TYMP, UCP2, VLDLR, VTCN1, WBP1L, WFDC2, ZHX2, ZMIZ1

Down-regulated or lower (249):
PTGS2, UPP1, CD55, ITGA2, EGR1, DUSP5, MAD2L1, DUSP4, GEM, CSGALNACT1, SPRY1, DPYD, CAMK2N1, SRPX, TMEM158, FOSL1, HSD17B2, DOCK4, GNG11, NOP16, DTL, ACOX2, GYPC, FAM3C, HSPD1,
EMP1, EVI2A, HBEGF, MTHFD2, F5, ARHGEF2, AREG, RGS4, IL1B, PTPRE, MUC5AC, LPXN, IRS2, SEH1L, TRIB1, SHMT2, RAPGEF5, SERPINE2, CHST1, EREG, HPCAL1, PAEP, CDCP1, STC1, ETV1,
BCL2A1, TEX10, CST1, STK17A, SPRY2, TM4SF1, UBE2S, B4GALT6, HK2, ELK3, TGFA, NETO2, DKK1, CPVL, RAC2, PRG2, KDSR, NRGN, SLC35F2, TWNK, NPTX2, TNFAIP6, GLRX, TFPI2, TSPAN4,
PLAU, NPAS2, RSL24D1, ALDH1A3, CHI3L1, ITGA6, ODC1, SLC6A15, RRM2, ENC1, IMPDH2, MYC, CLC, UBE2C, GSAP, SERPIND1, ACOT7, GALNT6, CXCL8, PLAUR, SLC16A6, PLAT, SLC17A7, MYBL1, DUSP2,
SEMA3A, SLC35G2, TPBG, LIF, RGS10, NR4A2, SMAGP, ECT2, HSPH1, CLEC11A, MMP9, PDE4B, KIF14, CDK1, MUC5B, PCSK1, SPRED2, ITPR3, PLA2G7, ANO1, NPM3, TESC, TFF3, NT5E, PDP1,
CLDN10, EGR3, QPCT, RGS17, BOP1, ITGB5, ETV4, IER2, TOP1, IPO7, SMURF2, NAV3, PHC2, TFF1, PITPNC1, ST3GAL5, ZNF217, AGR2, PNP, FJX1, MMD, PTPRN2, TSPAN5, G0S2, CADPS2,
STEAP1, HOMER1, CXCL1, ARC, MBP, SRPX2, PMAIP1, TLR4, EIF4EBP1, GSTO1, IRS1, PRNP, TBC1D8, WWTR1, HMGA1, LPAR1, CCND1, MAFF, SOX9, NOLC1, OSBPL3, SLCO4A1, STX1A, HSPA6, TCN1,
YKT6, SPRY4, CNIH3, CTSL, HGF, DCBLD2, IGF2BP3, HELLS, LTA4H, IL13RA2, ANXA10, YES1, EGR2, SYT1, PSAT1, PHLDA1, TRIB2, LCK, KCNN4, EFHD2, HMGA2, IER3, F2RL1, SRPK1, PTPN12,
NRP1, CKLF, ADORA2B, HMGB2, NFE2L3, PRSS3, MLPH, TOP2A, LDB2, SLC43A3, EIF3D, EPHA2, SOWAHC, POPDC3, DNMBP, SMOX, TFPI, ENPP1, TGFBR2, EIF5A, AGTR1, ABHD2, SLC14A1, UAP1, WDR3,
TIAM1, SH2B3, ETV5, SFRP1, PHLDA2, CST4, CEP170, GDF15, TAF1A, DUSP6, FCN1, CEACAM1, EGR4, AZGP1, SLC20A1, ASPH, MCM7, ADGRE5, MCTP1, EXOSC5, MMP1, MGLL, BHLHE41, EIF3A
